BRD-A19037878_trichostatin A_LOVO_6.0_h_10.0_um
Homo sapiens, Harmonizome dataset LINCS L1000 CMAP Signatures of Differentially Expressed Genes for Small Molecules

Set type: small molecule perturbation
Association: gene-small molecule associations by differential expression of gene following small molecule perturbation
Measurement: gene expression by L1000 assay

Increased expression (104):
- 1060P11.3
- AAMDC (adipogenesis associated Mth938 domain containing)
- ACOT7 (acyl-CoA thioesterase 7)
- ACSL3 (acyl-CoA synthetase long chain family member 3)
- ADD3 (adducin 3)
- AKR1B1 (aldo-keto reductase family 1 member B)
- AKR1B10 (aldo-keto reductase family 1 member B10)
- ALDOC (aldolase, fructose-bisphosphate C)
- ARHGAP29 (Rho GTPase activating protein 29)
- ATP6V1D (ATPase H+ transporting V1 subunit D)
- BAD (BCL2 associated agonist of cell death)
- BNIP3L (BCL2 interacting protein 3 like)
- CALM1 (calmodulin 1)
- CCND3 (cyclin D3)
- CETN2 (centrin 2)
- CHI3L1 (chitinase 3 like 1)
- CHMP1B (charged multivesicular body protein 1B)
- CITED2 (Cbp/p300 interacting transactivator with ED-rich tail 2)
- CLCA1 (chloride channel accessory 1)
- CLDN10 (claudin 10)
- CORO1A (coronin 1A)
- CP (ceruloplasmin)
- CPA3 (carboxypeptidase A3)
- CRIP2 (cysteine rich protein 2)
- CYB5R1 (cytochrome b5 reductase 1)
- CYLD (CYLD lysine 63 deubiquitinase)
- DHCR7 (7-dehydrocholesterol reductase)
- DRC9 (dynein regulatory complex subunit 9)
- DSTN (destrin, actin depolymerizing factor)
- EAF2 (ELL associated factor 2)
- EIF5A (eukaryotic translation initiation factor 5A)
- ETHE1 (ETHE1 persulfide dioxygenase)
- EZR (ezrin)
- FAM117A (family with sequence similarity 117 member A)
- FBXO11 (F-box protein 11)
- GALNT2 (polypeptide N-acetylgalactosaminyltransferase 2)
- GLA (galactosidase alpha)
- GLRX (glutaredoxin)
- GNAI2 (G protein subunit alpha i2)
- GOLGA7 (golgin A7)
- H3C10 (H3 clustered histone 10)
- HEBP1 (heme binding protein 1)
- HMG20B (high mobility group 20B)
- HMGCS1 (3-hydroxy-3-methylglutaryl-CoA synthase 1)
- HOPX (HOP homeobox)
- HSPA1A (heat shock protein family A (Hsp70) member 1A)
- IDH1 (isocitrate dehydrogenase (NADP(+)) 1)
- IDI1 (isopentenyl-diphosphate delta isomerase 1)
- IGHD (immunoglobulin heavy constant delta)
- IGL (immunoglobulin lambda locus)
- JAG1 (jagged canonical Notch ligand 1)
- JUN (Jun proto-oncogene, AP-1 transcription factor subunit)
- KCNMA1 (potassium calcium-activated channel subfamily M alpha 1)
- KLF10 (KLF transcription factor 10)
- LPXN (leupaxin)
- MAGED1 (MAGE family member D1)
- MAPRE2 (microtubule associated protein RP/EB family member 2)
- MCOLN1 (mucolipin TRP cation channel 1)
- MGST3 (microsomal glutathione S-transferase 3)
- MLF1 (myeloid leukemia factor 1)
- MMD (monocyte to macrophage differentiation associated)
- MT1X (metallothionein 1X)
- MXI1 (MAX interactor 1, dimerization protein)
- NCALD (neurocalcin delta)
- NHERF1 (NHERF family PDZ scaffold protein 1)
- NLRP2 (NLR family pyrin domain containing 2)
- NOSIP (nitric oxide synthase interacting protein)
- NQO1 (NAD(P)H quinone dehydrogenase 1)
- OGA (O-GlcNAcase)
- PALLD (palladin, cytoskeletal associated protein)
- PBXIP1 (PBX homeobox interacting protein 1)
- PEG10 (paternally expressed 10)
- PIK3CD (phosphatidylinositol-4,5-bisphosphate 3-kinase catalytic subunit delta)
- PLA2G15 (phospholipase A2 group XV)
- PTP4A1 (protein tyrosine phosphatase 4A1)
- RAB11FIP1 (RAB11 family interacting protein 1)
- RABAC1 (Rab acceptor 1)
- RAD9A (RAD9 checkpoint clamp component A)
- RGS2 (regulator of G protein signaling 2)
- RRBP1 (ribosome binding protein 1)
- RTN3 (reticulon 3)
- SELENOP (selenoprotein P)
- SF3B5 (splicing factor 3b subunit 5)
- SGK1 (serum/glucocorticoid regulated kinase 1)
- SLC26A3 (solute carrier family 26 member 3)
- SNX11 (sorting nexin 11)
- SPINK2 (serine peptidase inhibitor Kazal type 2)
- SQOR (sulfide quinone oxidoreductase)
- SST (somatostatin)
- STAB1 (stabilin 1)
- STX7 (syntaxin 7)
- STXBP1 (syntaxin binding protein 1)
- TM7SF2 (transmembrane 7 superfamily member 2)
- TMEM50B (transmembrane protein 50B)
- TNFAIP3 (TNF alpha induced protein 3)
- TRAK2 (trafficking kinesin protein 2)
- TUBA1A (tubulin alpha 1a)
- TUBA4A (tubulin alpha 4a)
- TUBB2A (tubulin beta 2A class IIa)
- UCHL1 (ubiquitin C-terminal hydrolase L1)
- VAMP1 (vesicle associated membrane protein 1)
- VAT1 (vesicle amine transport 1)
- WIPI1 (WD repeat domain, phosphoinositide interacting 1)
- YPEL5 (yippee like 5)

Decreased expression (104):
- ACSL5 (acyl-CoA synthetase long chain family member 5)
- ADORA2B (adenosine A2b receptor)
- AGTR1 (angiotensin II receptor type 1)
- AKAP8 (A-kinase anchoring protein 8)
- ALCAM (activated leukocyte cell adhesion molecule)
- ALDH5A1 (aldehyde dehydrogenase 5 family member A1)
- ANP32B (acidic nuclear phosphoprotein 32 family member B)
- APOD (apolipoprotein D)
- BAZ1A (bromodomain adjacent to zinc finger domain 1A)
- BMP4 (bone morphogenetic protein 4)
- C6orf62 (chromosome 6 open reading frame 62)
- CA12 (carbonic anhydrase 12)
- CADPS2 (calcium dependent secretion activator 2)
- CALB1 (calbindin 1)
- CCNA2 (cyclin A2)
- CCND1 (cyclin D1)
- CDC20 (cell division cycle 20)
- CNPY3 (canopy FGF signaling regulator 3)
- COMT (catechol-O-methyltransferase)
- CTPS1 (CTP synthase 1)
- CXCL11 (C-X-C motif chemokine ligand 11)
- DACH1 (dachshund family transcription factor 1)
- DCTD (dCMP deaminase)
- DDX21 (DExD-box helicase 21)
- DKK1 (dickkopf Wnt signaling pathway inhibitor 1)
- DUSP4 (dual specificity phosphatase 4)
- ECPAS (Ecm29 proteasome adaptor and scaffold)
- EGFR (epidermal growth factor receptor)
- EIF2S3 (eukaryotic translation initiation factor 2 subunit gamma)
- EIF4B (eukaryotic translation initiation factor 4B)
- ELOVL1 (ELOVL fatty acid elongase 1)
- ESR1 (estrogen receptor 1)
- FOSL1 (FOS like 1, AP-1 transcription factor subunit)
- FOXM1 (forkhead box M1)
- GABPB1 (GA binding protein transcription factor subunit beta 1)
- GABRP (gamma-aminobutyric acid type A receptor subunit pi)
- GATA3 (GATA binding protein 3)
- GDF15 (growth differentiation factor 15)
- GRIA2 (glutamate ionotropic receptor AMPA type subunit 2)
- HDDC2 (HD domain containing 2)
- HMGB2 (high mobility group box 2)
- HNMT (histamine N-methyltransferase)
- HOXC6 (homeobox C6)
- IFITM3 (interferon induced transmembrane protein 3)
- IFRD2 (interferon related developmental regulator 2)
- IL1RN (interleukin 1 receptor antagonist)
- IPO5 (importin 5)
- KCNK1 (potassium two pore domain channel subfamily K member 1)
- KEAP1 (kelch like ECH associated protein 1)
- KRT13 (keratin 13)
- KRT15 (keratin 15)
- KRT18 (keratin 18)
- KRT5 (keratin 5)
- LMNB1 (lamin B1)
- LOX (lysyl oxidase)
- LTF (lactotransferrin)
- LY6E (lymphocyte antigen 6 family member E)
- MDK (midkine)
- MECOM (MDS1 and EVI1 complex locus)
- MET (MET proto-oncogene, receptor tyrosine kinase)
- MGST2 (microsomal glutathione S-transferase 2)
- MICALL1 (MICAL like 1)
- MYC (MYC proto-oncogene, bHLH transcription factor)
- NBN (nibrin)
- NFKBIA (NFKB inhibitor alpha)
- NMI (N-myc and STAT interactor)
- PCCB (propionyl-CoA carboxylase subunit beta)
- PCLAF (PCNA clamp associated factor)
- PDGFA (platelet derived growth factor subunit A)
- PIR (pirin)
- PKP4 (plakophilin 4)
- PLK1 (polo like kinase 1)
- PODXL (podocalyxin like)
- POLR3E (RNA polymerase III subunit E)
- PSMB8 (proteasome 20S subunit beta 8)
- PTX3 (pentraxin 3)
- RCN1 (reticulocalbin 1)
- S100A2 (S100 calcium binding protein A2)
- SERPINA1 (serpin family A member 1)
- SINHCAF (SIN3-HDAC complex associated factor)
- SLC39A8 (solute carrier family 39 member 8)
- SLC7A1 (solute carrier family 7 member 1)
- SLC7A11 (solute carrier family 7 member 11)
- SMAGP (small cell adhesion glycoprotein)
- SNRPE (small nuclear ribonucleoprotein polypeptide E)
- SORBS3 (sorbin and SH3 domain containing 3)
- SPR (sepiapterin reductase)
- SPRY2 (sprouty RTK signaling antagonist 2)
- STAT6 (signal transducer and activator of transcription 6)
- STC2 (stanniocalcin 2)
- STXBP2 (syntaxin binding protein 2)
- SUV39H1 (SUV39H1 histone lysine methyltransferase)
- TBC1D9 (TBC1 domain family member 9)
- TFF1 (trefoil factor 1)
- TGFBR3 (transforming growth factor beta receptor 3)
- TIMP1 (TIMP metallopeptidase inhibitor 1)
- TLCD3A (TLC domain containing 3A)
- TLR4 (toll like receptor 4)
- TNFAIP6 (TNF alpha induced protein 6)
- TRIM2 (tripartite motif containing 2)
- TYMS (thymidylate synthetase)
- USP7 (ubiquitin specific peptidase 7)
- WIF1 (Wnt inhibitory factor 1)
- YWHAE (tyrosine 3-monooxygenase/tryptophan 5-monooxygenase activation protein epsilon)
